Voreloxin
Homo sapiens, Enrichr library LINCS L1000 Chem Pert Consensus Sigs

Set type: genes differentially expressed after treatment with a drug or compound
Resource: https://maayanlab.cloud/sigcom-lincs/#/Download

Up-regulated or higher (243):
PSMA6, CXCL5, NEDD9, NPC2, BTG2, IL1RN, TCTN1, CHMP5, RNF167, CRYL1, ATP6V1D, E2F2, PRKCA, ZNF177, MYCL, PIGP, ATP5MC2, REG3A, RPS25, RASSF2, NPTX1, IFITM3, CCDC90B, TNFRSF10B, RPL14,
TMEM59, MMP12, CAPNS1, CHMP2A, PPP2R3C, CLCA1, CTSH, FABP5, GOLT1B, DYNLL1, EAPP, PSIP1, DUSP6, CKB, ID4, CDH2, BIK, MYL6B, PTCH1, CHN2, TSC22D1, WASHC3, DOK5, ZMAT3, PRKCH,
COX7B, IGFBP2, ATP5PF, ATP5PD, CLEC11A, GATA6, SPINK4, ADH5, MAMLD1, ZNF266, POLR2F, NSG1, GPM6A, BCL3, TTC3, LRP4, MAP2K5, DAPK1, EGR1, FAM162A, SAT1, C1RL, CST3, IGBP1, FGFR3,
SELENOW, NMB, FOSB, RELB, SORBS3, GRAMD1C, ATXN1, ETNK1, MRPS16, DEFB1, ECI2, LRIG1, MSX1, AGT, SERF2, YPEL1, GABARAPL2, LGALS1, F2R, ZIC1, NUDT11, CRIP1, GNAS, NDUFB1, IFT25,
RWDD2A, TIMM8B, RNF5, BAMBI, PKM, S100A10, STK38L, MMD, EGR3, LCN2, MAL, SPINK1, DLX2, UQCR11, SLC4A4, UCHL1, RPS5, PLSCR4, MAFB, RPL36, CSTB, TSPAN7, GSTP1, ZBTB18, CSPG5,
SATB2, RNF128, NDFIP1, RAMP1, MYL12A, PFKL, PGAM1, SCAND1, PI3, ARHGEF3, MARCKS, FBXL12, IL1RAP, ANXA6, PRKD1, CCK, CCL20, MXRA7, SERPINI1, ITGAV, NRGN, ATP5F1E, CLIC3, RBP1, AQP4,
APOA1, ID2, TUBB2A, UQCR10, RASGRP1, BPHL, TAGLN2, IFITM1, LZTS3, COX7A2, CAMK2N1, KLK11, ADD3, ANXA11, SIRT3, DRC9, CNR1, HNMT, S100A7, GAPDH, MRPL40, QPCT, AKAP7, TGFBI, DDX5,
SPTSSA, STEAP1, COX6B1, UQCRQ, NKX2-2, GGH, SDC4, ATF3, SLC1A1, RBX1, ANXA2, ALDH3A1, PENK, JPT1, SPRR3, EPHA4, RUBCNL, PAN2, ERGIC3, SCML1, MRPL33, ERGIC2, UBE2E3, TARBP1, YWHAB,
P4HA1, COX7C, MARCKSL1, CARHSP1, MRPS33, RPL13, AK4, CD99, RPL35A, DDB2, AMACR, TUBB2B, LMO4, KDM3A, FOXG1, IQGAP2, UBL5, PNMA2, PCNA, RPL29, CLIP3, MYL12B, NRN1, IL6R, PTMS,
PBLD, ZYX, SULT1B1, ID3, CCND2, GPX7, ARPC3, CXCL8, TSPAN6, DAXX, LTBP3, LGALS3, SST, ISG15, FCGBP, PLBD1, TPI1, IGFBP5

Down-regulated or lower (245):
A2M, ABCC5, ACSL1, ADAMDEC1, ADGRF5, AEBP1, AGO2, AKR1B1, AKR1C1, AKR1C2, ALOX15B, ANOS1, APOD, ARHGAP29, ARNT2, ASNS, ATP2A3, AZGP1, BAG3, BCAP31, BCAR3, BICC1, C1QA, C1QB, C3,
CACNA2D2, CASP10, CAVIN1, CCL19, CCL8, CCN2, CCT2, CD163, CD38, CD40, CD48, CD55, CD69, CDC20, CDCP1, CHAC1, CHGB, CIAO3, CILP, CLEC2B, CLGN, COG7, COL10A1, COL15A1, COL4A5,
COL4A6, CP, CPA3, CPB1, CPM, CREB1, CRISP3, CTSK, CTSZ, CUL4A, CXCL10, CXCL11, CXCL14, CXCL9, CYP1B1, CYTIP, DCLK1, DDAH1, DEFA4, DHCR7, DHDDS, DKC1, DLD, DLK1, DOCK9,
DSE, EFNA5, EIF1AY, EIF3B, EIF4G3, EIF5A, ELANE, ELF5, EPCAM, EXOSC10, EXT1, FABP4, FARP1, FASN, FBLN1, FBN1, FGFR1, FHOD3, FTH1, FUT1, FYB1, FZD10, G0S2, GABRP, GCH1,
GCLM, GPNMB, GPRC5A, GPX3, HLA-DPA1, HLA-DQA1, HOXB6, HOXC10, HSPA1A, HSPA9, IDO1, IGF1, IGLL1, IKZF1, IL13RA2, IL15RA, IL6, INPP4B, IRAK1, IRS1, ITGBL1, JCHAIN, KANK1, KAZN, KCNK3,
KCNS3, KDM5D, KLF5, KRT14, KRT15, KRT7, L1CAM, LAMP5, LAPTM4B, LAPTM5, LRPPRC, LTF, LXN, MAGEA3, MAGEA6, MAGED1, MAP7, MAST2, MBP, ME1, MEST, MGLL, MLPH, MMP7, MOCOS,
MRPS2, MTCL1, NAV2, NAV3, NDNF, NEFH, NFASC, NNMT, NTRK2, NVL, NXN, OXTR, P2RX5, PAX5, PBX3, PDGFRL, PEG10, PIP, PLAAT3, PLAC8, PLEKHM1, PLXNC1, PMP22, POLR3E, PON3,
POSTN, PRG2, PRR15L, PSMD2, PSMD5, PTPRC, PUF60, PUS7, PXDN, RAB8A, RBM34, RBPMS, RET, RFTN1, RGS13, RGS5, RHOH, RND3, RPS4Y1, RRBP1, RTN1, RTN2, RYBP, SAMSN1, SCGB1D2,
SCGB2A1, SCGB2A2, SCUBE2, SDC1, SDHA, SFRP1, SGCE, SIX2, SLAMF7, SLC39A6, SLC43A3, SLCO4A1, SLIT2, SPHK1, SRGN, SSBP2, STAB1, STAP1, STC2, STIMATE, STIP1, STK10, SUPV3L1, TACC2, TACSTD2,
TAGLN, TBC1D30, TBC1D9, TENT4A, TEX10, TFAP2A, TFAP2C, TFF1, TIMM9, TPBG, TPD52, TRIB3, TSPAN4, TSPYL5, UBAP2L, USP7, VNN1, VTCN1, WWC1, ZNF331
